Aspirin_SW 1088
Homo sapiens, Harmonizome dataset Tahoe Therapeutics Tahoe 100M Perturbation Atlas

Aspirin perturbation in SW 1088 cell line (Tahoe Therapeutics)

Set type: drug perturbation
Association: gene-drug perturbation associations by differential expression of gene following drug perturbation
Measurement: gene expression by RNA-seq

Increased expression (100):
- KCNMA1 (potassium calcium-activated channel subfamily M alpha 1)
- MATR3 (matrin 3)
- ELL2 (elongation factor for RNA polymerase II 2)
- MACF1 (microtubule actin crosslinking factor 1)
- SPARC (secreted protein acidic and cysteine rich)
- SLC2A3 (solute carrier family 2 member 3)
- ATP13A3 (ATPase 13A3)
- PDE10A (phosphodiesterase 10A)
- CDK19 (cyclin dependent kinase 19)
- ERRFI1 (ERBB receptor feedback inhibitor 1)
- PPP3R1 (protein phosphatase 3 regulatory subunit B, alpha)
- CLIP2 (CAP-Gly domain containing linker protein 2)
- SPRED2 (sprouty related EVH1 domain containing 2)
- KLF7 (KLF transcription factor 7)
- CTNND1 (catenin delta 1)
- TRA2A (transformer 2 alpha homolog)
- ARHGAP12 (Rho GTPase activating protein 12)
- PEG10 (paternally expressed 10)
- NRXN3 (neurexin 3)
- PAN3 (poly(A) specific ribonuclease subunit PAN3)
- WDR41 (WD repeat domain 41)
- OXSR1 (oxidative stress responsive kinase 1)
- EDIL3 (EGF like and discoidin domains 3)
- HIVEP2 (HIVEP zinc finger 2)
- PNN (pinin, desmosome associated protein)
- EPAS1 (endothelial PAS domain protein 1)
- PRKACB (protein kinase cAMP-activated catalytic subunit beta)
- WASF2 (WASP family member 2)
- PHLDA1 (pleckstrin homology like domain family A member 1)
- LEMD3 (LEM domain containing 3)
- SUB1 (SUB1 regulator of transcription)
- SCFD2 (sec1 family domain containing 2)
- SMOC1 (SPARC related modular calcium binding 1)
- PTPN14 (protein tyrosine phosphatase non-receptor type 14)
- DCAF6 (DDB1 and CUL4 associated factor 6)
- SLC25A51 (solute carrier family 25 member 51)
- EXOC6B (exocyst complex component 6B)
- TENM1 (teneurin transmembrane protein 1)
- TXNL1 (thioredoxin like 1)
- ARHGAP35 (Rho GTPase activating protein 35)
- P3H2 (prolyl 3-hydroxylase 2)
- AKAP9 (A-kinase anchoring protein 9)
- COL1A1 (collagen type I alpha 1 chain)
- MBOAT2 (membrane bound glycerophospholipid O-acyltransferase 2)
- SHB (SH2 domain containing adaptor protein B)
- COPA (coat protein complex I subunit alpha)
- IGFBP5 (insulin like growth factor binding protein 5)
- FBXL7 (F-box and leucine rich repeat protein 7)
- FTH1 (ferritin heavy chain 1)
- ARID3A (AT-rich interaction domain 3A)
- HERPUD2 (HERPUD family member 2)
- ZFAND6 (zinc finger AN1-type containing 6)
- PYGL (glycogen phosphorylase L)
- DDX39B (DExD-box helicase 39B)
- USP37 (ubiquitin specific peptidase 37)
- NBAS (NBAS subunit of NRZ tethering complex)
- UBA6 (ubiquitin like modifier activating enzyme 6)
- EEF1A1 (eukaryotic translation elongation factor 1 alpha 1)
- PHLPP1 (PH domain and leucine rich repeat protein phosphatase 1)
- GMCL1 (germ cell-less 1, spermatogenesis associated)
- GPBP1L1 (GC-rich promoter binding protein 1 like 1)
- FHIT (fragile histidine triad diadenosine triphosphatase)
- SF3B1 (splicing factor 3b subunit 1)
- AMBRA1 (autophagy and beclin 1 regulator 1)
- NUP214 (nucleoporin 214)
- TRIP12 (thyroid hormone receptor interactor 12)
- HIPK3 (homeodomain interacting protein kinase 3)
- RARA (retinoic acid receptor alpha)
- NDEL1 (nudE neurodevelopment protein 1 like 1)
- SGIP1 (SH3GL interacting endocytic adaptor 1)
- POT1 (protection of telomeres 1)
- NPC1 (NPC intracellular cholesterol transporter 1)
- BCL2L1 (BCL2 like 1)
- ZNF146 (zinc finger protein 146)
- EIF4G1 (eukaryotic translation initiation factor 4 gamma 1)
- HPCAL1 (hippocalcin like 1)
- RBM39 (RNA binding motif protein 39)
- TGOLN2 (trans-golgi network protein 2)
- MYO1E (myosin IE)
- KDM5A (lysine demethylase 5A)
- ABI1 (abl interactor 1)
- UXS1 (UDP-glucuronate decarboxylase 1)
- DDB1 (damage specific DNA binding protein 1)
- VGF (VGF nerve growth factor inducible)
- TM9SF4 (transmembrane 9 superfamily member 4)
- ZFC3H1 (zinc finger C3H1-type containing)
- FAM168A (family with sequence similarity 168 member A)
- FGF14 (fibroblast growth factor 14)
- DCP2 (decapping mRNA 2)
- GAN (gigaxonin)
- ZSWIM5 (zinc finger SWIM-type containing 5)
- ANKRD11 (ankyrin repeat domain 11)
- COG6 (component of oligomeric golgi complex 6)
- HNRNPH3 (heterogeneous nuclear ribonucleoprotein H3)
- KLHL2 (kelch like family member 2)
- TNXB (tenascin XB)
- FLNB (filamin B)
- VEGFA (vascular endothelial growth factor A)
- GYS1 (glycogen synthase 1)
- MED4 (mediator complex subunit 4)

Decreased expression (100):
- MT2A (metallothionein 2A)
- VIM (vimentin)
- TMSB10 (thymosin beta 10)
- HSPA5 (heat shock protein family A (Hsp70) member 5)
- HSP90B1 (heat shock protein 90 beta family member 1)
- TGFBI (transforming growth factor beta induced)
- TIMP3 (TIMP metallopeptidase inhibitor 3)
- HLA-B (major histocompatibility complex, class I, B)
- FN1 (fibronectin 1)
- IGFBP3 (insulin like growth factor binding protein 3)
- GAPDH (glyceraldehyde-3-phosphate dehydrogenase)
- B2M (beta-2-microglobulin)
- FTL (ferritin light chain)
- NAMPT (nicotinamide phosphoribosyltransferase)
- SERPINE2 (serpin family E member 2)
- CXCL8 (C-X-C motif chemokine ligand 8)
- F3 (coagulation factor III, tissue factor)
- AGAP1 (ArfGAP with GTPase domain, ankyrin repeat and PH domain 1)
- CALR (calreticulin)
- TMEM158 (transmembrane protein 158)
- CALD1 (caldesmon 1)
- HLA-C (major histocompatibility complex, class I, C)
- COL6A3 (collagen type VI alpha 3 chain)
- TPM4 (tropomyosin 4)
- CALU (calumenin)
- CDH13 (cadherin 13)
- POTEF (POTE ankyrin domain family member F)
- TPT1 (tumor protein, translationally-controlled 1)
- TNS3 (tensin 3)
- PKM (pyruvate kinase M1/2)
- ZC3HAV1 (zinc finger CCCH-type containing, antiviral 1)
- HSP90AA1 (heat shock protein 90 alpha family class A member 1)
- MT1X (metallothionein 1X)
- GNAS (GNAS complex locus)
- CANX (calnexin)
- ACTG1 (actin gamma 1)
- COL6A1 (collagen type VI alpha 1 chain)
- STC1 (stanniocalcin 1)
- COL6A2 (collagen type VI alpha 2 chain)
- RAI14 (retinoic acid induced 14)
- ARPC2 (actin related protein 2/3 complex subunit 2)
- IL6ST (interleukin 6 cytokine family signal transducer)
- P4HA2 (prolyl 4-hydroxylase subunit alpha 2)
- CADM1 (cell adhesion molecule 1)
- ZMYND8 (zinc finger MYND-type containing 8)
- KMT2E (lysine methyltransferase 2E (inactive))
- LDHA (lactate dehydrogenase A)
- EIF1 (eukaryotic translation initiation factor 1)
- LPP (LIM domain containing preferred translocation partner in lipoma)
- GLIS3 (GLIS family zinc finger 3)
- PLOD2 (procollagen-lysine,2-oxoglutarate 5-dioxygenase 2)
- COL5A1 (collagen type V alpha 1 chain)
- RRBP1 (ribosome binding protein 1)
- RPL34 (ribosomal protein L34)
- PSD3 (pleckstrin and Sec7 domain containing 3)
- CAVIN1 (caveolae associated protein 1)
- S100A6 (S100 calcium binding protein A6)
- RPL37A (ribosomal protein L37a)
- RPS8 (ribosomal protein S8)
- PRSS23 (serine protease 23)
- PDPK1 (3-phosphoinositide dependent protein kinase 1)
- LOC112694756 (uncharaterized LOC112694756)
- HIPK2 (homeodomain interacting protein kinase 2)
- ATP2B1 (ATPase plasma membrane Ca2+ transporting 1)
- PTPN12 (protein tyrosine phosphatase non-receptor type 12)
- ENO1 (enolase 1)
- TFPI2 (tissue factor pathway inhibitor 2)
- DPYD (dihydropyrimidine dehydrogenase)
- ANXA5 (annexin A5)
- HILPDA (hypoxia inducible lipid droplet associated)
- HNRNPA2B1 (heterogeneous nuclear ribonucleoprotein A2/B1)
- FBN1 (fibrillin 1)
- ADM (adrenomedullin)
- ERC2 (ELKS/RAB6-interacting/CAST family member 2)
- GRB10 (growth factor receptor bound protein 10)
- H3-3B (H3.3 histone B)
- CCNI (cyclin I)
- S100A9 (S100 calcium binding protein A9)
- HNRNPK (heterogeneous nuclear ribonucleoprotein K)
- CAV1 (caveolin 1)
- ABL2 (ABL proto-oncogene 2, non-receptor tyrosine kinase)
- RAD51B (RAD51 paralog B)
- IL6 (interleukin 6)
- LOX (lysyl oxidase)
- GBE1 (1,4-alpha-glucan branching enzyme 1)
- RTN4 (reticulon 4)
- ATXN1 (ataxin 1)
- LMNA (lamin A/C)
- MAP4K4 (mitogen-activated protein kinase kinase kinase kinase 4)
- DST (dystonin)
- PDIA3 (protein disulfide isomerase family A member 3)
- WSB1 (WD repeat and SOCS box containing 1)
- RPL35A (ribosomal protein L35a)
- TUBB (tubulin beta class I)
- RUNX1 (RUNX family transcription factor 1)
- LRRFIP1 (LRR binding FLII interacting protein 1)
- TBC1D5 (TBC1 domain family member 5)
- FLNA (filamin A)
- BBX (BBX high mobility group box domain containing)
- ACTR2 (actin related protein 2)
